CCNP
Homo sapiens, CM4AI KOLF21J CRISPRi Gene Perturbation Atlas, Harmonizome

Up-regulated genes (256):
STXBP5, OTOP2, HKDC1, SEMA4A, CCR8, CLEC6A, APOL6, FAM177B, NTNG2, TYW3, CMTM1, KLHL20, GNA15, COXFA4L2, UTS2B, NR2F2, KCNA1, PENK, PKP1, ITGA11, DUSP15, AKAP6, ASB12, SCIN, ANXA11,
ABCF1, CPAMD8, C5orf34, KANK2, PRAP1, DAW1, AOC1, PHF24, OR5A1, RETNLB, OR56A4, ZNRD2, CASKIN1, CCN3, ZNF729, CSTF3, MPP4, ARID4A, SULT2A1, BPIFB4, ANGEL2, ANKRD20A1, CCN5, BBS5, NPTXR,
TOB2, APOH, LINC02798, OLIG1, FOXP3, KCNJ15, R3HDM2, ZNF853, ZNF836, POLA1, MRPL34, TGM2, THSD1, LGI1, NOTCH2, TTC24, DHRS2, SULT6B1, ABCA4, SPTAN1, B3GALT5, TBC1D26, SORT1, FLOT1, RNFT1,
ANKRD62, PADI1, LEMD1, DRG2, EIF4E, AP1S2, AMPD1, STARD6, ASPA, C8orf89, TUBA4B, UPK3B, OR5H2, ITGAD, LURAP1L, CLCN1, CCDC196, ZNF316, RAB3GAP2, TRIOBP, SELE, FBXO39, CLDN9, PLGLB1, VPS39,
KIAA1755, C3orf80, SH2D6, AOC3, SLC4A1, ZC3H12D, HSF5, TMPRSS11F, TMEM225B, MMP20, KIF6, ESAM, SYCP2, CHP1, C1orf146, PCDHGA3, PARVG, KLRK1, FGF17, LYG1, MYPN, KLHL35, REN, ALDOB, CENPW,
GTF2H4, OPTC, DSG1, SPRR2F, PCBP2, OR6F1, HJURP, PLCD4, LOC124902694, EGFLAM, GOLGA8T, HAS1, ANKRD60, ERAS, SLC6A18, ELL3, PCDHB8, HSPB6, CCDC27, KIF3A, PRR22, LILRB5, DGCR6, GDF5, FAM167B,
SCML4, HCRT, NPIPB7, SPATA31E1, SULT1C2, RIN1, NRN1, TSPOAP1, MIOX, DNAAF1, PNLDC1, ROPN1B, G3BP2, CTRL, RAMP3, FGF18, ELF4, ZEB1, TMC8, ZC3H11B, PIWIL1, ABCG8, MYL10, TRIM45, UNC13B,
KCNE4, MMP14, SCRT2, GREM1, ACTL10, KCTD13, LRRK2, HAPLN2, MORN5, AKR1B15, LZTR1, KCNJ5, ZNF770, FOXG1, NUTM2A, VMO1, COLEC10, JCHAIN, ADGRD1, HSPB9, KCNV1, ZNF534, CPLANE2, DDX4, OC90,
ORM2, CACNB4, CRIP3, PUS3, KRTAP5-11, ASB9, COX6A2, PDCD7, ANKRD53, SIM2, ERICH6B, DOK2, ZNF595, AQP7, MYH7B, PNLIPRP2, SP7, GDA, SIRT3, POU4F1, PDXP, ATP1A4, CPA2, ALDH3A1, GIPC1,
EXTL1, IL4, OST4, SIGLEC15, MYH15, CCDC42, GRAPL, TMEM88, WDR74, LIPH, RDH16, H2BC3, FOXA2, CLC, ZNF875, TROAP, FETUB, ATP5MG, FAM131B, POTEF, LVRN, TEX50, CLEC2B, TMEM119, AVPR1B,
ABCC11, XPNPEP2, POMC, ACP7, LGALS2, BLNK
